# CPC005 A375 24H-chelidonine (+)-10.0

Organism: Homo sapiens
Source: Enrichr library LINCS L1000 Chem Pert
Set type: genes differentially expressed after treatment with a drug or compound
Resource: https://clue.io/

Up-regulated or higher (110):
ABI2, ACTL7A, AKR1B1, AOX1, APOE, ARHGEF10, ARHGEF17, ARL4A, ARPC2, ATP1B1, ATP5F1D, BAP1, BRD3OS, C11orf71, C1orf116, CAST, CCDC177, CCDC30, CCDC6, CCND1, CCND2, CDK18, CEP104, CEP76, CHD8,
CNMD, CNOT4, CPD, CTRL, CXCL2, CYLD, CYP51A1, DDB2, DNMT1, DTNA, DYNLT3, EI24, ELAVL2, ELF5, ELOVL6, ENC1, EXOSC4, EZH2, FOXC2, FSD1, GABARAPL1, GDF10, GMDS, GMFB, GNL3L,
H2BC4, H2BC8, HAVCR1, HNRNPAB, HOMER2, HSPG2, IGHMBP2, IL16, INF2, INKA2, IQGAP1, ITGA4, ITGB1BP1, JPT2, KDELR2, LSM14A, MACF1, MBNL1, MLEC, MPZL1, MSX1, NEMP1, NOX4, NPEPL1, NPR1,
NR0B1, NR0B2, NR1H2, NR4A1, NRG1, ODR4, P4HA2, PCBD1, PPP2R5D, PRCP, PRPF18, PTGES3, PTK2B, PUS7L, RAD50, REEP4, RIPOR1, RNF167, RPA1, RPL23A, RREB1, SFRP1, SZRD1, TAF1A, TAFAZZIN,
TBC1D1, TCERG1, TJAP1, TMEM106C, TXNRD1, UBQLN2, UGCG, VEGFA, YME1L1, ZNF362

Down-regulated or lower (106):
- EBP (EBP cholestenol delta-isomerase)
- ASAP3 (ArfGAP with SH3 domain, ankyrin repeat and PH domain 3)
- WIPI1 (WD repeat domain, phosphoinositide interacting 1)
- MELK (maternal embryonic leucine zipper kinase)
- ABHD5 (abhydrolase domain containing 5, lysophosphatidic acid acyltransferase)
- ADSS2 (adenylosuccinate synthase 2)
- HSBP1 (heat shock factor binding protein 1)
- AKR1C1 (aldo-keto reductase family 1 member C1)
- EGFR (epidermal growth factor receptor)
- CAPRIN1 (cell cycle associated protein 1)
- ADCK2 (aarF domain containing kinase 2)
- CACNA1C (calcium voltage-gated channel subunit alpha1 C)
- LDAH (lipid droplet associated hydrolase)
- BRIX1 (biogenesis of ribosomes BRX1)
- KCNJ5 (potassium inwardly rectifying channel subfamily J member 5)
- ABCD1 (ATP binding cassette subfamily D member 1)
- CLN3 (CLN3 lysosomal/endosomal transmembrane protein, battenin)
- RPL23AP7 (ribosomal protein L23a pseudogene 7)
- BABAM2 (BRISC and BRCA1 A complex member 2)
- FNDC4 (fibronectin type III domain containing 4)
- CRY2 (cryptochrome circadian regulator 2)
- GAPDH (glyceraldehyde-3-phosphate dehydrogenase)
- EP300 (EP300 lysine acetyltransferase)
- DUT (deoxyuridine triphosphatase)
- PPIG (peptidylprolyl isomerase G)
- CPNE6 (copine 6)
- CSNK2A1 (casein kinase 2 alpha 1)
- DCK (deoxycytidine kinase)
- CRB1 (crumbs cell polarity complex component 1)
- DLD (dihydrolipoamide dehydrogenase)
- CAPNS1 (calpain small subunit 1)
- NPRL3 (NPR3 like, GATOR1 complex subunit)
- LSR (lipolysis stimulated lipoprotein receptor)
- DUSP3 (dual specificity phosphatase 3)
- CD33 (CD33 molecule)
- ARID1A (AT-rich interaction domain 1A)
- NRSN2 (neurensin 2)
- NT5DC2 (5'-nucleotidase domain containing 2)
- ARHGAP15 (Rho GTPase activating protein 15)
- CALCRL (calcitonin receptor like receptor)
- PEBP1 (phosphatidylethanolamine binding protein 1)
- ARHGAP25 (Rho GTPase activating protein 25)
- AP3B1 (adaptor related protein complex 3 subunit beta 1)
- B4GALT7 (beta-1,4-galactosyltransferase 7)
- DICER1 (dicer 1, ribonuclease III)
- ACRV1 (acrosomal vesicle protein 1)
- ATP6V0E1 (ATPase H+ transporting V0 subunit e1)
- BLK (BLK proto-oncogene, Src family tyrosine kinase)
- HPCAL4 (hippocalcin like 4)
- WASF3 (WASP family member 3)
- H1-10 (H1.10 linker histone)
- AGPAT2 (1-acylglycerol-3-phosphate O-acyltransferase 2)
- CDH2 (cadherin 2)
- ANKRD12 (ankyrin repeat domain 12)
- IFI44L (interferon induced protein 44 like)
- BBIP1 (BBSome interacting protein 1)
- FAM135A (family with sequence similarity 135 member A)
- KDSR (3-ketodihydrosphingosine reductase)
- DENR (density regulated re-initiation and release factor)
- CNOT3 (CCR4-NOT transcription complex subunit 3)
- CNOT8 (CCR4-NOT transcription complex subunit 8)
- BFAR (bifunctional apoptosis regulator)
- GULP1 (GULP PTB domain containing engulfment adaptor 1)
- ARTN (artemin)
- CEACAM5 (CEA cell adhesion molecule 5)
- LYRM1 (LYR motif containing 1)
- GHR (growth hormone receptor)
- EPB41L1 (erythrocyte membrane protein band 4.1 like 1)
- BCL2 (BCL2 apoptosis regulator)
- FAM53B (family with sequence similarity 53 member B)
- ITPR3 (inositol 1,4,5-trisphosphate receptor type 3)
- FMO2 (flavin containing dimethylaniline monoxygenase 2)
- ADCY2 (adenylate cyclase 2)
- OPLAH (5-oxoprolinase, ATP-hydrolysing)
- AICDA (activation induced cytidine deaminase)
- ATP9A (ATPase phospholipid transporting 9A)
- CSPG4 (chondroitin sulfate proteoglycan 4)
- ERG (ETS transcription factor ERG)
- ANKRA2 (ankyrin repeat family A member 2)
- CES3 (carboxylesterase 3)
- NRTN (neurturin)
- CD69 (CD69 molecule)
- TMEM267 (transmembrane protein 267)
- ALDH18A1 (aldehyde dehydrogenase 18 family member A1)
- ESRRA (estrogen related receptor alpha)
- COCH (cochlin)
- CD6 (CD6 molecule)
- CGREF1 (cell growth regulator with EF-hand domain 1)
- PTPRC (protein tyrosine phosphatase receptor type C)
- ALX1 (ALX homeobox 1)
- CASP1 (caspase 1)
- RUVBL1 (RuvB like AAA ATPase 1)
- MYL9 (myosin light chain 9)
- KCNN2 (potassium calcium-activated channel subfamily N member 2)
- ELAVL4 (ELAV like RNA binding protein 4)
- HK2 (hexokinase 2)
- CD81 (CD81 molecule)
- DPT (dermatopontin)
- RETREG2 (reticulophagy regulator family member 2)
- CASKIN2 (CASK interacting protein 2)
- DYNC2LI1 (dynein cytoplasmic 2 light intermediate chain 1)
- B3GALT1 (beta-1,3-galactosyltransferase 1)
- DIAPH1 (diaphanous related formin 1)
- IL22RA1 (interleukin 22 receptor subunit alpha 1)
- CLPP (caseinolytic mitochondrial matrix peptidase proteolytic subunit)
- HLA-DQB1 (major histocompatibility complex, class II, DQ beta 1)
